Organism: Homo sapiens
Source: Enrichr library LINCS L1000 Chem Pert
Set type: genes differentially expressed after treatment with a drug or compound
Resource: https://clue.io/

Up-regulated or higher (29):
ABCC6, ALDH6A1, AP3S2, ARHGEF3, ARPC2, ASIC2, ATP6V0A2, BBX, CD164, CFAP298, CNTNAP1, COL11A2, COPZ2, CSNK1A1, DLK2, DNAJC22, DR1, ELSPBP1, FOXG1, GDI2, HADH, HSD17B12, IGFBP1, NRIP1, PUM2,
SLC35F6, SPINK2, UBE3B, WDR26

Down-regulated or lower (30):
ACAA2, ALDH4A1, ASB4, CBFA2T2, CCDC30, COPS7B, COPS8, COPZ1, CYP1A2, CYP2E1, ERO1A, G6PC2, GPRASP3, JADE2, KDM4A, KLF3-AS1, KRT10, L1CAM, LAMB4, LPAR2, NPR1, NRIP3, OAT, OPRM1, OR10J1,
PEX11A, PMS2P5, SLC26A1, ZNF148, ZNF33B

Gene set: CPD001 MCF7 6H-dipyridamole-10.0
